Gene set: GSE96544 1 V 0 MEBENDAZOLE HUMAN
Species: Homo sapiens
Database: Enrichr library RummaGEO DrugPerturbations 2025
Study: GSE96544
Set type: genes differentially expressed after treatment with a drug or compound
Resource: https://rummageo.com/

Up-regulated or higher (848):
A4GALT ABCA1 ABCC1 ABCC2 ABHD16A ABHD2 ABHD6 ABL2 ABTB1 ABTB2 ACKR3 ACOT9 ACSL1 ACVR1C ADAM8 ADAM9 ADAMTS15 ADARB1 ADGRE2 ADGRL2 ADM ADORA2A ADORA2B ADPRHL1 AFF4
AGAP3 AGO2 AHDC1 AHI1 AHNAK AHR AKAP13 AKAP17A AKAP8L ALDH1A2 ALPK3 ANKLE2 ANKRD10 ANKRD33B ANXA1 ANXA2 ANXA4 ANXA5 ARAP1 AREG ARFGAP3 ARHGAP21 ARHGAP31 ARHGEF40 ARHGEF7
ARID4B ARL4C ARMCX1 ARMCX3 ARRB2 ARRDC2 ATF3 ATF5 ATG2A ATG2B ATOSB ATP10D ATP13A3 ATP1B3 ATP2B1 B3GNT5 B4GALT1 B4GALT5 BAIAP2 BAZ2A BCAT1 BCL11B BCL3 BCL6 BEX2
BHLHE40 BHLHE41 BIN1 BIRC3 BLOC1S6 BMERB1 BMP1 BRAF BRD1 BSDC1 BTG1 BTG2 BTG3 C11orf24 C1orf21 C22orf23 C2CD4C C5AR1 CA13 CABLES1 CALCRL CAPN2 CASKIN2 CASP10 CASP9
CCDC82 CCL20 CCL22 CCL5 CCNL2 CCRL2 CD109 CD276 CD300H CD300LB CD40 CD44 CD55 CD58 CD70 CD82 CD83 CD84 CD86 CDC42SE1 CDCA4 CDK6 CDPF1 CDYL CEMIP
CEP170B CFLAR CGGBP1 CHD4 CHD7 CHMP1A CHMP1B CHPF2 CHST2 CHST3 CIC CLASP1 CLDND1 CLEC5A CLIP2 CLSTN3 CMTM3 CNOT12 COL12A1 COL4A2 COL6A1 COL6A2 COLEC11 COMMD3 COMMD3-BMI1
CORO1C CORO2B CPEB2 CPEB4 CPXM1 CREM CRY1 CSF1 CSNK1D CSNK1E CSRNP1 CST7 CTNNA1 CTNNB1 CTSB CTSL CUX1 CXCL1 CXCL16 CXCL2 CXCR4 CYLD CYTH1 CYTH2 CYTIP
DAGLA DCBLD2 DCP1A DDAH2 DDI2 DDIT4 DDX3X DDX3Y DDX6 DDX60L DENND5A DGCR8 DGKA DHRS1 DHX34 DIO2 DIXDC1 DLGAP4 DNAH17 DNAJB2 DNAJC1 DNHD1 DNMBP DOCK4 DOCK5
DOK7 DOT1L DSC3 DSCAM DSE DUSP10 DUSP12 DUSP16 DUSP4 DUSP6 DYRK1A EBF1 ECE1 EDEM1 EDEM3 EHD2 EIF2AK3 ELMO2 ELOVL1 EMC3 EMILIN2 EMP1 EMP2 EPAS1 EPB41L1
EPOP EPSTI1 ERC2 ERRFI1 ESYT2 ETS2 ETV3 EVA1A EZR FABP5 FAM171B FBRSL1 FBXL3 FBXO11 FBXO30 FBXO32 FBXO34 FCAR FEM1C FERMT2 FGFR1 FGFRL1 FGR FHOD1 FILIP1L
FJX1 FKRP FLNB FLOT1 FLRT2 FLT1 FMNL1 FMNL2 FNDC3B FNIP1 FOSB FOSL2 FOXF1 FOXJ3 FOXO1 FOXO3 FRMD8 FRYL FURIN FXYD6-FXYD2 FYN FZR1 G0S2 GADD45B GAL3ST3
GAS2L3 GATAD2B GBA2 GCC2 GCH1 GCNA GFPT1 GGA1 GK GLIPR1 GLIPR2 GLIS3 GLS2 GMNN GNA12 GNA13 GNG4 GNL1 GOLIM4 GPAT3 GPAT4 GPR132 GPR157 GPR183 GPRIN3
GRAMD1B GRIPAP1 GSK3B GTPBP1 GTPBP2 GZMB H1-3 H1-6 H2AC19 H2AC6 H2BC21 H2BC4 HAPSTR1 HBEGF HBP1 HECA HELZ2 HEXIM1 HGS HGSNAT HIF1A HIPK1 HIVEP1 HIVEP2 HMOX1
HOMER2 HOOK3 HOXA9 HUWE1 HYCC2 ICAM1 ICOSLG ID1 ID3 IDO2 IFI30 IGFBP3 IL10RA IL1R1 IL1RAP IL1RN IL23A IL27RA IL36B IL4R IL7R INKA2 INO80D IQSEC1 IRAK2
IRGQ ISM1 ITCH ITGAV ITGB5 ITPRID2 ITPRIP ITSN1 JADE1 JAG1 JDP2 JMJD1C JOSD1 JUN JUND KCND1 KCNN4 KCTD20 KDM4B KDM6B KDM7A KIAA0232 KIF13B KIF1B KIFC3
KL KLF6 KLHDC10 KLHL21 KMT2C KPNA6 KYNU LAMA5 LAMC1 LAMP3 LAPTM4A LASP1 LFNG LIMS1 LITAF LOC102724428 LOXHD1 LPAR1 LPL LPXN LRCH4 LRG1 LRP12 LRRFIP1 LRRTM4
LUZP1 MACF1 MADD MAFB MAFF MAFK MALT1 MAN1A1 MANBA MANBAL MAP1B MAP2K3 MAP3K14 MAP3K2 MAP3K3 MAP4K3 MAP4K4 MAPK8 MAPKAPK2 MAPRE2 MARCKS MAST2 MAST4 MATK MBOAT7
MCL1 MDM2 MECP2 MED13 MELTF METRNL MEX3C MFSD12 MFSD2A MFSD6 MGAT4B MIB2 MICALL1 MICALL2 MICOS10-NBL1 MIDN MIER2 MINDY4 MKNK2 MMP9 MOB1B MOB3B MPZ MT2A MTCH1
MTMR11 MTSS1 MX2 MXD1 MYCBP2 MYO9B NAB1 NAB2 NAMPT NAT8 NAXD NBPF11 NCOA3 NCS1 NDEL1 NDST2 NEBL NECTIN2 NEDD4 NEMP1 NFAT5 NFKB1 NFKB2 NFKBIA NFKBID
NFKBIE NFKBIZ NIBAN2 NINJ1 NIPBL NPC1 NPEPPS NPTX1 NQO2 NR4A1 NRBP1 NRCAM NRIP3 NRP1 NRP2 NSMAF NT5C2 NT5E NXF1 OGDH OGFRL1 OSMR OTUD1 OTUD5 P2RX4
PADI1 PALLD PAPPA2 PAPSS1 PAPSS2 PAQR5 PBRM1 PCDH7 PCDHB16 PDCD6IP PDE4A PDE4B PDE4D PDE7A PDGFA PDLIM4 PDLIM7 PDZRN4 PEA15 PEAK1 PELI1 PER1 PGBD5 PHF1 PHLDA1
PHLDB1 PHLPP2 PI4KB PIK3CA PIK3CG PIK3R5 PILRA PIM3 PITPNA PITPNM2 PKM PKP4 PLA2G4C PLAU PLAUR PLEC PLEKHF1 PLEKHM1 PLEKHM2 PLEKHO1 PLIN2 PLK3 PLP2 PLSCR1 PMEPA1
PNPLA2 PNRC1 POPDC1 POU2F2 PPARD PPFIA1 PPFIBP1 PPIF PPP1R15A PPP1R16B PPP2R5B PPP3CC PPP4R1 PPTC7 PRCP PRDM1 PRDM2 PRKAB1 PRKAB2 PRKAG2 PRKCH PRKCI PRNP PSD3 PSME4
PTGS1 PTPN1 PTPN14 PTPN21 PTPN22 PTPN9 PTPRE PTPRH PTPRS PTX3 PURB PVR QKI QPCTL RAB11FIP5 RAB27B RAB5A RAB5B RAB7B RAB8B RABGEF1 RAD54L2 RAI14 RALGAPA1 RAP1B
RAP2B RAPGEF1 RASAL2 RASSF8 RBKS RBM15 RBM33 REL RELA RELB RESF1 REST REV3L RFX1 RGCC RGS16 RGS2 RHBDF1 RHBDL3 RHOB RHOC RIN3 RIOK3 RNF122 RNF145
RNF19B RNF216 RO60 RPS6KA2 RPS6KA3 RSPO2 RTL5 RTL6 RUNDC1 RUNX1 RUNX3 SACS SAMD4B SAMSN1 SATB1 SATB2 SCO2 SDC4 SDCBP SEC14L1 SEC24A SERINC1 SERINC5 SERPINB9 SERPINE2
SERTAD2 SESN2 SGK1 SGPL1 SH2B3 SH2D2A SH3BP5 SH3TC1 SHC2 SHOX2 SIK2 SIK3 SIM1 SIPA1L1 SKIDA1 SKIL SLAMF1 SLAMF7 SLC12A6 SLC16A10 SLC16A2 SLC16A3 SLC17A7 SLC25A51 SLC2A3
SLC35D1 SLC35E4 SLC37A2 SLC38A1 SLC38A2 SLC41A2 SLC43A2 SLC7A11 SLC9A1 SLC9A5 SLC9B2 SLFN5 SLITRK4 SLMAP SLTM SMCR8 SMOX SNAI1 SNX33 SNX9 SOCS3 SOD2 SPACA6 SPAG4 SPAG5
SPAG7 SPAG9 SPATA2L SPHK1 SPRED2 SPTAN1 SPTBN5 SQLE SQSTM1 SRC SS18 SSBP2 ST3GAL2 ST6GALNAC2 STAT4 STK4 STK40 STX11 STX12 STX1A STX3 STX4 STXBP1 STXBP5 SULF2
SYAP1 SYNJ2 SYTL3 TANK TAOK1 TBC1D17 TBC1D23 TCIM TCIRG1 TEAD1 TECPR2 TENT5A TESK1 TET2 TFPI TG TGFA TGFB2 TGFBI TGIF1 TGM2 TGM5 THAP2 THEMIS2 TINF2
TLE4 TMBIM1 TMEM184B TMEM200B TMEM217 TNFAIP1 TNFAIP2 TNFAIP3 TNFAIP6 TNFRSF10B TNFRSF10D TNFRSF12A TNFRSF1B TNFRSF9 TNIP1 TOB1 TOMM34 TOX2 TP53INP2 TPM4 TRAF1 TRAF3IP2 TREM1 TRERF1 TRIB1
TRIB3 TRIM25 TRIP10 TRIP12 TSC22D2 TSC22D3 TSGA10 TSPOAP1 TTC19 TTYH2 TTYH3 TUBA4A TUBB2A TUT7 TXNRD1 UBAP1 UBASH3B UBE2R2 UBE2Z UBR4 UBXN7 UGCG UHMK1 ULBP2 USP12
USP15 USP53 USP9X VAMP7 VAV3 VDAC2 VEGFA VEZF1 VHL VIM VMP1 VOPP1 VPS9D1 VWA1 VWA7 WARS1 WASF2 WDR26 WDR91 WHR1 WNK1 WTAP WWC3 XIAP XRN1
YPEL5 ZBTB10 ZBTB21 ZBTB22 ZBTB4 ZBTB6 ZC3H12A ZC3H12C ZCCHC2 ZFAND5 ZFC3H1 ZFTA ZFYVE16 ZHX2 ZIC2 ZMIZ1 ZNF267 ZNF281 ZNF697 ZNF703 ZNF704 ZNFX1 ZSWIM6

Down-regulated or lower (495):
ARL2, ATAD3A, NME3, AKR1A1, CCT3, ATP5MC3, TRPM2, NAIP, CD36, MIIP, ATPAF1, CLINT1, SLC8A1, SORD, MTMR4, VWA8, ZNF700, TMEM50B, SNRNP25, BRI3BP, DET1, RNF166, AKAP7, DIAPH2, SLC22A31,
TSPAN32, SLC39A4, NBEAL2, HDAC9, TAGAP, CNN2, SLC29A1, PODXL2, VAMP8, FRY, DHODH, PCCB, EIF2AK4, ATP8B4, GATB, URB1, WDR3, MYD88, PAFAH2, ERI2, TSR1, MCM3, INPP4A, NREP, IRF8,
WDR12, GPX7, FASTKD1, CALM2, CBX1, SCAMP5, NVL, DUS4L, NIPAL2, PRSS12, DOCK2, EEF2K, CHD1L, DARS2, IFRD2, BTK, ABHD10, C15orf61, VPS52, MTERF2, PADI2, MANEA, SKAP2, P2RY8, BCKDHB,
IMPACT, DOCK10, PAQR8, TUBB, SLC46A3, MIF4GD, APEX1, CLN6, ERAP1, LPAR4, SLC43A1, TCEAL4, DHX33, IARS1, SNX30, COQ8A, TCAF1, SERPINA2, METAP1D, BCL11A, NFE2, ALDH18A1, AK1, SDHAF3, ACSF3,
PNPT1, PSAT1, IDH2, VDAC3, PALS2, ANAPC1, USP9Y, MBNL1, LARS1, ANAPC5, SAMHD1, TLR2, FAR2, LIMA1, BUB1, TTC27, COMMD4, RNF24, MDH1, HOOK2, DHFR, MTLN, STAC3, MMP17, EME1,
ZNF816, NME1, RTEL1, RABL6, MNDA, OTULINL, SLFN11, KCTD12, CD1D, GIMAP4, PLXNC1, HRH2, ERCC2, SRSF1, STING1, ARHGEF6, SCARB1, FECH, SCLY, TXNIP, SUSD3, SNX10, PCYT2, MLEC, RRP1B,
METTL23, LYL1, CASP1, EMB, DHRS9, SELPLG, AK2, ADCY7, OSBPL1A, TMEM170B, CD33, LAP3, HLTF, UMPS, SCMH1, CNTRL, EPRS1, PRAME, ROGDI, VPS45, RPE, PARP1, CETN3, SLAIN1, HVCN1,
PDLIM2, CYBB, CERS6, TMCO6, LANCL1, FGD2, SLC35A1, CCNB1, DCAF13, EVL, SRBD1, BIN2, SAPCD2, MCM7, KDM1B, HDHD5, SNAPC3, MDN1, TASL, ARHGAP45, SLC25A21, LRRC20, POLA2, MGAT4A, FDFT1,
RAB3D, RFC5, NUP37, SETDB2, ITGAM, HSD17B4, PLAC8, CARD9, PSMA3, COMMD10, ZDHHC9, CHLSN, MRPL3, TANGO6, RASGRP2, NRGN, CHD3, GPD1L, KCNQ4, NEIL2, FTCDNL1, CCR2, CYBC1, ALDH3B1, GEMIN5,
NUDT16L1, DMAC2L, HTATSF1, AHRR, HEATR1, MSH2, HSPD1, RXFP1, CLYBL, PCM1, TMEM97, ERBB2, ICE2, CXCR2, B3GNT8, STYXL1, ZFP69, HACD4, SDHAF4, RASGRP4, HACD3, NHLRC3, RUVBL2, CDC45, TMEM131L,
PTK2B, NLN, ORC3, CD320, FGD3, PLCB2, PRKCB, ELP2, CX3CR1, SCLT1, CMPK2, ANGEL1, ERLIN2, TREM2, ZNF544, ACY1, SNTB1, F13A1, ATP5MC1, ARHGDIB, PYGL, IRAK3, SLC7A7, LRPPRC, SLC17A9,
CCDC85B, G3BP1, HSPA4L, MTURN, SLC25A10, ALOX5, IPO4, NT5DC2, ECI1, PLCG2, REPIN1, LY75-CD302, KIAA0586, LARP1, TTC1, ALS2CL, TDRD7, UQCC2, ANXA6, SEC14L3, MTREX, CTPS2, TSEN2, CMSS1, TRIM14,
GALK1, RXYLT1, LILRA2, FRMD3, FADS2, PTP4A3, MPEG1, ZDHHC23, LETMD1, DEPTOR, CEPT1, AFG1L, PDHA1, GPATCH4, FLOT2, MYB, UCP2, ALDH1L2, FKBP4, CCDC71, AKAP1, HMBS, NUDT7, SCAI, LAMP5,
CA2, ABCE1, FBP1, TMED8, ATP5F1C, SKAP1, RBM45, RRS1, ZNF692, DGLUCY, SLC29A4, LRP3, CCT4, RCSD1, ISOC2, NARS1, HSP90B1, GLYAT, PWWP3A, C1orf162, GAREM2, USP5, DOK3, PDCD2, ENTPD1,
IL17RA, GPCPD1, RIMS3, CMTR1, PHACTR3, VIPAS39, SPG11, BCS1L, RITA1, CBFA2T3, PGAP2, NUFIP1, NAGA, APOBEC3C, CBX3, MTHFD1, PRMT7, GAPT, MTR, ADAM28, PRAM1, PLPPR3, DNAJC10, HGH1, MS4A4A,
EPB41, NOP2, RXRA, ARRDC4, SEPTIN3, ITGAL, GGA2, FAM117A, PTER, CLTCL1, PARL, ZMYM4, XPO6, VCAN, PALD1, GSTK1, LYPLAL1, TM7SF3, PPP1R9B, COX20, LGALS9, EARS2, MRPS9, VPS26B, NUDCD2,
STEAP3, HSPE1, TIMM9, MEIOB, ANKS6, SLC37A4, FARSB, MCM5, TMEM192, CHMP2A, JAML, IVD, PRMT5, RAB44, KIAA0930, XPO1, NDUFAF8, CELF2, MRPL12, URB2, RUSF1, ACADM, ANP32A, GFI1, AGPAT5,
MACROH2A1, STARD7, NAT10, PAICS, RET, ASIC1, TRAF3IP3, ZNF480, DNAJC5, INPP5D, IDH1, APBB1IP, CCDC125, FAM162A, TESMIN, TNS3, USP4, KCNAB2, PSIP1, CLSTN1, ATIC, EXOSC5, FES, PCYOX1L, S100A9,
IRF5, NHERF1, ADAT1, WDR18, CDC42EP3, MRM1, SYK, C5, MYBBP1A, TMC8, SFT2D1, DPP3, P2RY2, AATF, PLPPR1, PPIP5K2, TMA16, MMACHC, CPM, FLT3, NAPRT, RASSF4, QPRT, MS4A6A, TMCO4,
PCYOX1, LAIR1, PSTPIP2, ALG6, SUOX, PPIH, DMXL2, ABCC4, SALL4, SIGMAR1, IGSF6, TSPAN14, NME4, GCNT1, LYRM9, TAF9, ACACA, CCDC86, HPS4, TRIM21
